Organism: Homo sapiens
Source: Enrichr library Diabetes Perturbations GEO 2022
Set type: genes differentially expressed in disease samples or models against controls
Resource: https://appyters.maayanlab.cloud/#/Gene_Expression_T2D_Signatures

Down-regulated or lower (154):
ACBD7, ALOX15, ANKRD2, ANKRD20A1, AOC1, APLN, ARHGEF4, ARMC3, ARMS2, ASB11, BNC1, BSN, CAMK2A, CCDC54, CFAP206, CHURC1-FNTB, CIDEA, CMA1, CPLX4, CPSF4L, CRB2, CSDC2, CTAGE15, CXCR5, CYP1A1,
CYP1A2, CYP2D7, CYP3A43, DAW1, DDI2, EBF3, EGR1, EPB42, EPHX4, F8A3, FABP7, FAM217A, FAM90A1, FOS, FUT5, GABRA5, GABRB2, GIMAP1-GIMAP5, GJB3, GJB4, GJB5, GNMT, GNRH2, GOLGA6B, GOLGA8O,
GPR45, GPR88, HAMP, HLA-DRB4, HS3ST3A1, HS3ST4, HSFX2, IGDCC3, IGF1, IGFALS, INS, ITLN1, IZUMO2, KCNC2, KCNH6, KIF25, KRTAP5-2, L1TD1, LHX9, LRP1B, LRRC10, LRRC3C, LRRTM1, MROH7, MSLN,
MT1A, MT1F, MT1G, MT1H, MT1M, MUC16, MUC3A, MUC4, MYCN, NEDD8-MDP1, NHERF4, NOX5, NPIPB15, NPIPB9, NUP62CL, NUTM2A, NXNL1, OAT, OMP, OR13C3, OR2A42, OR2A7, PCDH11Y, PGBD3, PLSCR2,
POLR2J2, PPP1R3G, PRH2, PROK1, PRR27, PRR5-ARHGAP8, PTHLH, PYY, PZP, RASL10B, RDM1, REG4, RGPD1, RHBG, RIMBP2, RIMBP3C, RNF103-CHMP3, RP1, RSPO1, RUNDC3A, SERTM1, SLC1A2, SLC22A13, SLC25A48, SLC5A11,
SLC5A2, SNTN, SPATC1, SPDYE2, STON1-GTF2A1L, SYCE1, SYT4, TBC1D3, TBC1D3C, TBC1D3F, TBX4, TEDDM1, TH, TPSD1, TRIM71, TRIML2, UGT1A5, UGT1A8, UGT2A1, UGT2B17, UMODL1, UNC93A, UPP2, VSTM2A, WT1,
XPNPEP2, ZDHHC19, ZIM2, ZNF20

Gene list: GSE135448 LowProtein-HighProtein Hs Liver
Study: GSE135448
